Organism: Homo sapiens
Source: Harmonizome dataset LINCS L1000 CMAP Chemical Perturbation Consensus Signatures
Set type: small molecule perturbation
Association: gene-small molecule associations by differential expression of gene following small molecule perturbation
Measurement: gene expression by L1000 assay

Increased expression (185):
ZNF768, SOCS5, PPP1R12A, MAML1, TBX2, DCUN1D1, TRMT1L, S100PBP, DHX15, TBCCD1, PTGFR, CDK13, DNAJB14, ZNF148, YTHDF3, C1R, RBM12B, SRSF11, VAPA, LRP6, KBTBD4, SEC24A, VGLL4, ZCCHC8, RBM15,
FBXL4, RDH14, CSTF2T, N4BP1, H2AZ1, UFL1, INTS6, GP5, ZNF174, IL7, PF4V1, SOCS3, LEPROTL1, MSH6, STK38, CTCF, DACT1, CEP152, FBXW11, NUP153, CDKN1B, APOOL, G3BP2, HBBP1, ZBTB11,
PRDM10, CPEB3, CCL4, DDX43, AFG2B, IST1, C2CD5, KIFBP, PPP1R8, TSBP1, CLK4, HMGN3, SACM1L, STRN3, RBM22, MYLK, TP53BP1, ANAPC5, MBNL1, BRD8, FAF2, RPS6KC1, TXLNA, ZMYM4, URGCP,
UPK1A, ZBED5, NUP54, C1S, MUL1, CEL, CXCL6, XYLT1, TRPV1, DPF2, VPS52, KBTBD2, SPTA1, HLTF, CEP192, ICE1, ZNF813, SRD5A3, ELF2, POLD3, DENND5A, C5orf15, TRIM58, ZNF292, TMEM39B,
TRIT1, SLCO1B1, SNX4, LCMT2, LEPR, KARS1, HSD17B3, CAT, RANBP6, EHD3, RAC1, ENTPD4, ZMYM3, KRAS, ITGBL1, DYRK1A, OLFML1, ZNF695, TNIP3, RECK, NHLRC2, NOL11, IL1RN, STEEP1, KIF2C,
SNW1, SETD1B, EGOT, PARP1, RSBN1, MIA2, PAIP1, HTR2C, NCSTN, MPHOSPH9, PKNOX1, AMMECR1, TAF5, PPP4R1, NMT1, FBXO21, EXO5, WDR82, CNKSR1, YTHDF2, ZNF443, SGCD, ZNF84, LRCH3, UQCRB,
KLHDC10, ZMYM1, ETAA1, ANP32B, METAP1, INTS8, LRRC15, BPGM, NDC80, TBK1, KMT5B, CDK14, PPP4R2, MSL1, NR2C1, REST, CHD9, RDH11, TMEM87A, PPP3CC, PDZRN4, NDN, EIF4G2, DPT, COIL,
ISLR, PHF3, DCAF8, NSUN7, NISCH, TENT4A, ERCC6L, DUT, ARHGAP11A, MCM9

Decreased expression (190):
ST3GAL5, UTRN, EML4, IDE, NOLC1, GLUD2, FKBP5, TRIM25, HACD3, LORICRIN, GRK2, ELAVL1, CYP46A1, HPCAL1, N4BP2L1, PRNP, FLNB, FAR2, SERHL2, KLF3, LCE2B, IL36R, ARHGAP32, GSTM1, SMU1,
KRT2, APH1A, SRSF10, GSTM2, MAP3K2, ACSBG1, TAGLN2, SMOX, PLP1, SH2D1A, CDSN, EPB41L4A, RNFT1, TLE3, CA9, DSTN, BET1L, SMPD3, MAPRE2, POLR2J2, KRT85, PLEC, EXOC5, CPVL, AKAP17A,
LCT, ADPRH, EIF2S3, PRKAG2, GNA13, PRSS3, NIPAL2, CWF19L1, VILL, GNB1L, FNTB, GABPA, AGPAT3, NBEAL2, GGTLC2, RABEP1, BTNL8, SRSF1, FABP7, LMO3, PXMP4, CHP1, ZNF286A, KCTD20, ATP1B2,
RAB30, RAC2, EHMT1, LGALSL, MTMR11, CD44, GNS, STK4, GFAP, OMG, SIRPA, CAV1, STAT2, NR2E1, PNMT, KBTBD11, PNMA2, CD5, ITGA6, EDC3, RBMS2, GPR37, CD37, PDK1, S100A10,
PROCR, RAB3D, CNTNAP1, AKAP13, SEC14L2, AP1B1, ST8SIA4, ARRB2, AP1S1, MARK2, SAMD4B, SGK2, HKDC1, PER1, PDK4, HS3ST2, ME2, SIGMAR1, IQSEC2, HSP90AA1, DGAT1, FHL1, FCMR, SH3GLB2, MAP3K1,
PMS2P3, LIMD1, DDA1, PML, FASN, VPS53, TTPAL, DUSP1, MYO1A, NCS1, CTDSP2, NOL12, CGGBP1, HMOX2, EPS8L3, RPL39, CCL14, MFSD6, CD99, FBXO38, LINC01260, SLC35F6, YIPF5, GRPEL1, TAF4B,
SYNGR2, KCNJ5, DAZAP2, COL17A1, DDT, RRP7A, SH3TC1, TRPM6, PPP5C, TMOD3, YY1, CYB561D2, ANKFY1, FUT7, DSC1, UBE2G2, HIPK2, TMEM230, KLHL12, RGS10, NEDD8, CYBRD1, CDK4, RGS20, GDE1,
CAMK2A, TRAM1, SLC19A3, GPHN, CIAO1, CARS1, NFYA, KLF4, RND2, GRIA1, CTSS, SHMT1, TAF9B, RAB5C, FJX1

Set: BRD-K46609723
